Organism: Mus musculus
Source: Enrichr library TF Perturbations Followed by Expression
Set type: genes differentially expressed after knockdown, knockout, mutation or overexpression of the named gene
Resource: http://www.ncbi.nlm.nih.gov/geo/

Up-regulated or higher (381):
Cox7a2, Lmnb1, Ahsa1, Ndufs6, Rbm45, Nme1, Ezh2, Dpy30, Sfpq, Tcl1, Ppid, Cse1l, Nae1, Psmc4, Sf3b4, Mrpl22, Ndufb7, Psmd4, Cstf2t, Tmem64, Ddx1, Mrps22, Psmb6, Pin1, Eif3k,
Dynll1, Snrpa1, Med28, Fdx1, Rheb, Mrpl23, Tbrg1, Mybbp1a, Vcp, Psmc2, Cct7, Cyfip1, Klhl13, Magoh, Rmnd5b, Ncaph, Nr0b1, Timm23, Lig1, Suz12, Mtf2, Pfdn6, Psmd12, Lypla1, Manf,
Atp5mf, Cbx3, Syce1, Birc5, Rfc5, Ik, Naa20, Mrpl28, Tbca, Sephs2, Uqcr10, Park7, Pbk, Rps27l, Psmb5, Vps35, Cdk1, Clp1, Ccz1, Hnrnpa1, Mcm4, Ppa1, Ppib, Hsd17b11, Plk1,
Kpna2, Ifitm1, Etfa, Tmem11, Snx5, Ddx20, Hspa8, Nanog, Cox17, Stt3a, Pnp, Rbbp7, P4hb, Atp5mk, Sar1b, Timm17a, Smu1, Tdh, Ndufv2, Septin7, Cox5a, Ccdc3, Calcoco2, Ncbp1, E2f5,
Eras, Hmmr, Fbl, Mars1, Psmg1, Ddx4, Stip1, L1td1, Rpa3, Ywhah, Vbp1, Tfg, Manba, Acadm, Gabarapl2, Bsg, Uqcrc1, Sptbn1, Slc29a1, Mdh2, Tmem259, Aifm1, Hax1, Mylpf, Hspa5,
Rsl24d1, Ccng1, Cdc20, Ruvbl1, Ssr2, Hspb1, H2az2, Abcg2, Nudcd2, Hnrnpk, Gsk3a, Atp5pf, MT2A, Nudt1, Larp4, Dctn6, Cycs, Polr1h, Pcbp1, Dhx15, Cisd1, Sptan1, Uchl3, Lsm4, MCTS2P,
Gins4, Vapa, Cyc1, Snrpa, Slc25a5, Hnrnpr, Eif4a3, Hat1, Atp5pd, Med18, Asns, Morf4l2, Aimp2, Cnbp, Pttg1, Igfbp2, Prpf8, Phc1, Slc25a4, Ube2v1, Arcn1, Calr, Fcf1, Parl, Sdhb,
Eif2s2, G3bp2, Mdh1, Emg1, Mrpl42, Fbxo5, Lyar, Ube2a, Ctnnal1, Polr2b, Esrrb, Kdm2b, Fubp3, Dppa2, Tomm6, Ubc, Get3, Pno1, Srsf7, Eif3f, Ppp1cb, Eif4e2, Anapc10, Ndufa8, Tex10,
Rars1, Ywhaq, Upp1, Cripto, Nudt4, Hnrnpu, Fnta, Pex13, Mreg, Snrnp40, Spp1, Ube2c, Taf9, Mageb16, Ptbp1, Eif3i, Xpo1, Rnf187, Ect2, Gnpat, Nckap1, Mrto4, Psmd8, Esf1, Elob,
Emc2, Capza1, Cfdp1, Nsfl1c, Psma5, Nefh, Ddx3y, Dhx16, Rfc4, Upf3a, Rangrf, Jam2, H2ax, Ndufb10, Scpep1, Glud1, U2af2, H2az1, Vdac3, Rpa1, Paip2, Abce1, Snhg8, Rpl39l, Qdpr,
Sirt1, Aasdhppt, Trappc8, Tardbp, Nelfa, Rdm1, Nup88, Sugt1, Fbxo15, Dnmt3l, Mrpl39, Mest, Smad7, Lsm3, Bcat1, Snhg6, Dnttip2, Nup93, Eif4a2, Aggf1, Rab5a, Mrps30, Slc2a3, Kdm3a, Cox4i1,
Msh6, Dcaf13, Pold2, Ndufv1, Lrpap1, Dppa4, Dek, Snrpg, Tmem131, Psma2, Sap30, Hnrnph1, Gcsh, Snrpe, Pomp, Nedd8, Cox6c, Noct, Crlf3, Actn4, Abt1, Rad51, Ndufb6, Prdx1, Sox2,
Uqcrc2, Cdc34, Pom121, Rps6ka1, Snrpn, Dctpp1, Sf3b5, Ndufa1, Snx2, Llph, Ooep, Csrp2, Uqcrh, Mrpl45, Macroh2a2, Rps25, Timm10, Cct5, Uqcrfs1, Gps1, Ninl, Rbmxl1, Dmac1, Fkbp6, Eif3c,
Rbpj, H3f3b, Zcchc10, Tcea1, Mcm7, Sec23b, Nudt9, Srrt, Gtpbp4, Eftud2, Snu13, Eif3e, Ndufa12, Hsp90b1, Rrm1, Tcerg1, Cdc42, Tomm20, Mybl2, Nptn, Snrpd2, Swi5, Senp3, Tomm5, Cd9,
Glrx3, Rab1a, Trim25, Gtf2f2, Cdc5l, Snhg3, Ifitm2, Fen1, Actl6a, Ndufa13, Lamp1, Bcap31, Zic3, Jarid2, Nop10, Psmb3, Rad21, Ruvbl2, Ckap2, Cep55, Naa38, Aard, Cks2, Pik3cd, Suclg1,
Nr4a1, Cacybp, Lrrc59, Sfr1, Zmym1, Slc35b1

Down-regulated or lower (133):
- Snrpf (small nuclear ribonucleoprotein polypeptide F)
- Acta2 (actin alpha 2, smooth muscle, aorta)
- Cnn2 (calponin 2)
- Rps12 (ribosomal protein S12)
- Rpl9 (ribosomal protein L9)
- Flna (filamin, alpha)
- Krt8 (keratin 8)
- Cstb (cystatin B)
- Tceal9 (transcription elongation factor A like 9)
- Rpl36al (ribosomal protein L36A-like)
- Rpl36a (ribosomal protein L36A)
- Rps14 (ribosomal protein S14)
- Rps15 (ribosomal protein S15)
- Rpl41 (ribosomal protein L41)
- Gsta4 (glutathione S-transferase, alpha 4)
- Rps24 (ribosomal protein S24)
- Glul (glutamate-ammonia ligase)
- Nucleolin (nucleolin multifunctional protein)
- Rpl14 (ribosomal protein L14)
- Lefty1 (left right determination factor 1)
- Tpi1 (triosephosphate isomerase 1)
- Ube2e1 (ubiquitin-conjugating enzyme E2E 1)
- Gng3 (guanine nucleotide binding protein (G protein), gamma 3)
- Eif5a (eukaryotic translation initiation factor 5A)
- Capn2 (calpain 2)
- Tmsb4x (thymosin, beta 4, X chromosome)
- Rpl24 (ribosomal protein L24)
- Naca (nascent polypeptide-associated complex alpha polypeptide)
- Chchd2 (coiled-coil-helix-coiled-coil-helix domain containing 2)
- Rpl5 (ribosomal protein L5)
- Cct6a (chaperonin containing TCP1 subunit 6A)
- Tuba1b (tubulin, alpha 1B)
- Tagln (transgelin)
- Rps2 (ribosomal protein S2)
- Anxa1 (annexin A1)
- Rps7 (ribosomal protein S7)
- Eif4a1 (eukaryotic translation initiation factor 4A1)
- Actb (actin, beta)
- Ptma (prothymosin alpha)
- Tuba4a (tubulin, alpha 4A)
- Ech1 (enoyl coenzyme A hydratase 1, peroxisomal)
- Ranbp1 (RAN binding protein 1)
- Cdh1 (cadherin 1)
- Sgk1 (serum/glucocorticoid regulated kinase 1)
- Actg1 (actin, gamma, cytoplasmic 1)
- Rack1 (receptor for activated C kinase 1)
- Akap12 (A kinase anchor protein 12)
- Rpl36 (ribosomal protein L36)
- Anp32b (acidic nuclear phosphoprotein 32 family member B)
- Rps23 (ribosomal protein S23)
- Sinhcaf (SIN3-HDAC complex associated factor)
- Rpl23 (ribosomal protein L23)
- Phlda2 (pleckstrin homology like domain, family A, member 2)
- Tpm4 (tropomyosin 4)
- Uba52 (ubiquitin A-52 residue ribosomal protein fusion product 1)
- Csrp1 (cysteine and glycine-rich protein 1)
- Rps11 (ribosomal protein S11)
- Rpl35 (ribosomal protein L35)
- Rpl10 (ribosomal protein L10)
- Rps10 (ribosomal protein S10)
- Krt18 (keratin 18)
- Krt19 (keratin 19)
- Rps17 (ribosomal protein S17)
- Rpl7a (ribosomal protein L7A)
- Psmd14 (proteasome (prosome, macropain) 26S subunit, non-ATPase, 14)
- Rpl15 (ribosomal protein L15)
- Ddx39a (DEAD box helicase 39a)
- Serpinh1 (serine (or cysteine) peptidase inhibitor, clade H, member 1)
- Rpl23a (ribosomal protein L23A)
- Rps28 (ribosomal protein S28)
- Pkm (pyruvate kinase, muscle)
- Rpl10a (ribosomal protein L10A)
- Rps21 (ribosomal protein S21)
- Sumo2 (small ubiquitin-like modifier 2)
- Capns1 (calpain, small subunit 1)
- Rpl7 (ribosomal protein L7)
- NR1I4
- Rpl37a (ribosomal protein L37a)
- Rpl18a (ribosomal protein L18A)
- Rpl17 (ribosomal protein L17)
- Dusp1 (dual specificity phosphatase 1)
- Pebp1 (phosphatidylethanolamine binding protein 1)
- Rpl13a (ribosomal protein L13A)
- Rpl3 (ribosomal protein L3)
- Rpl13 (ribosomal protein L13)
- Rps26 (ribosomal protein S26)
- Hmgn1 (high mobility group nucleosomal binding domain 1)
- Dnmt3b (DNA methyltransferase 3B)
- Tpt1 (tumor protein, translationally-controlled 1)
- Rplp0 (ribosomal protein lateral stalk subunit P0)
- Nedd4 (neural precursor cell expressed, developmentally down-regulated 4)
- Mtm1 (X-linked myotubular myopathy gene 1)
- Acta1 (actin alpha 1, skeletal muscle)
- Eif4g1 (eukaryotic translation initiation factor 4, gamma 1)
- Vim (vimentin)
- Ccn2 (cellular communication network factor 2)
- Rps29 (ribosomal protein S29)
- Rpsa (ribosomal protein SA)
- Hspd1 (heat shock protein 1 (chaperonin))
- Mrpl24 (mitochondrial ribosomal protein L24)
- Zfp42 (zinc finger protein 42)
- Gapdh (glyceraldehyde-3-phosphate dehydrogenase)
- Rpl34 (ribosomal protein L34)
- Dtymk (deoxythymidylate kinase)
- Tpm1 (tropomyosin 1, alpha)
- Eef1a1 (eukaryotic translation elongation factor 1 alpha 1)
- Rps27a (ribosomal protein S27A)
- Rpl6 (ribosomal protein L6)
- S100a6 (S100 calcium binding protein A6 (calcyclin))
- S100a11 (S100 calcium binding protein A11)
- Ppia (peptidylprolyl isomerase A)
- Rplp1 (ribosomal protein lateral stalk subunit P1)
- Npm1 (nucleophosmin 1)
- Thbs1 (thrombospondin 1)
- Rpl8 (ribosomal protein L8)
- Mrpl30 (mitochondrial ribosomal protein L30)
- Eef1b2 (eukaryotic translation elongation factor 1 beta 2)
- Anxa3 (annexin A3)
- Lgals1 (lectin, galactose binding, soluble 1)
- Rpl19 (ribosomal protein L19)
- Trh (thyrotropin releasing hormone)
- Anxa5 (annexin A5)
- Apoe (apolipoprotein E)
- Actr3 (ARP3 actin-related protein 3)
- Rpl27a (ribosomal protein L27A)
- Serf2 (small EDRK-rich factor 2)
- Rpl4 (ribosomal protein L4)
- Mycn (Mycn proto-oncogene, bHLH transcription factor)
- Ptch1 (patched 1)
- Rpl38 (ribosomal protein L38)
- Rplp2 (ribosomal protein lateral stalk subunit P2)
- Cald1 (caldesmon 1)
- Rpl26 (ribosomal protein L26)

Gene set: ZFP42 KD MOUSE GSE9978 CREEDSID GENE 1334
Study: GSE9978
